Organism: Homo sapiens
Source: Enrichr library Disease Perturbations from GEO
Set type: genes differentially expressed in disease samples or models against controls
Resource: http://www.ncbi.nlm.nih.gov/geo/

Up-regulated or higher (224):
ADAMDEC1, ADAMTS16, ADGRE1, ADORA3, AEBP1, AGR3, AIM2, ALAD, ALOX5AP, ANKRD30A, ARSI, ASPN, ATOX1, BGN, BMPR1B, C1QB, C3orf80, C5orf46, CAPG, CAPN8, CCDC167, CCL11, CCN4, CCR5, CD24,
CD300LF, CDH11, CDKN2A, CDKN2B, CEMIP, CHCHD10, CHSY3, CILP, CILP2, CKLF, CKS2, CLEC5A, CLIC6, CMPK2, CNIH3, COL10A1, COL11A1, COL12A1, COL5A1, COL8A1, COL8A2, COMP, CORIN, COX6A1, COXFA4L3,
CXCL10, CXCL11, CXCL9, CXCR4, CYP26A1, CYP4F8, CYP4Z1, CYP4Z2P, DACT1, DCBLD1, DEPDC7, DHRS2, DUSP4, ENC1, EPSTI1, EPYC, EVI2A, EVI2B, F2RL1, FAM110C, FAP, FBXL22, FBXO6, FCGBP, FCGR1BP,
FCGR1CP, FCGR3B, FHOD3, FN1, FNDC1, FOXQ1, FZD1, GAL3ST4, GALNT6, GAPT, GASK1A, GATA3, GJB2, GLIS2, GLIS3, GNG5, GPC6, GPR137B, GPR34, GPX7, GREM1, GRP, GXYLT2, H2AC19, HLA-DQA1,
HLA-DQB2, HPSE, HS3ST3A1, HSD17B6, HTR2B, ID2B, IFI30, IGHG2, IGSF6, IL21R, INHBA, ISG15, ITGBL1, KANK4, KCNN2, KRT18, LAMP5, LINC00922, LINC01094, LOC100132884, LOC100132891, LOC100505614, LOC100506098, LOC100507263, LOC100507286,
LOC100508342, LOC100509635, LOC101929122, LOC101929504, LOC79160, LOXL1, LRRC15, LRRN1, LST1, LY86, MAL2, MATN3, MFAP2, MICAL2, MIF, MIR4435-2HG, MMP1, MMP13, MMP3, MMP9, MNDA, MYL9, NAPSB, NAT1, NDUFAF1,
NEFH, NEXN, NICOL1, NINJ2, NKX3-2, NLRC3, OLR1, OST4, PCDH7, PKM, PLAUR, PLEK2, PLPP4, PLXDC2, POGLUT2, POSTN, PPEF1, PPP1R3C, RAB31, RASGRF2, RFLNA, RNASE6, RNF139-DT, RSAD2, SASH3,
SCUBE2, SDC1, SERPINH1, SERTAD4-AS1, SFRP2, SHISA2, SHISA6, SLAMF8, SLC12A8, SLC24A2, SLC24A3, SLC31A2, SLC38A5, SMCO4, SMYD3, SNX10, SNX30, SORCS2, SORL1, SPHK1, SPINT2, SPP1, SPSB1, ST6GAL2, STC2,
SUGCT, SULF1, SWI5, SYNDIG1, TAFA5, TBC1D2, TENM4, TFAP2B, TMEM158, TMEM45A, TNFSF13B, TNFSF4, TREM2, TRIM59, TSTD1, TYMP, TYROBP, UBE2QL1, UNC5B, VCAN, VDR, WNT2, WNT5A, ZNF469

Down-regulated or lower (376):
ABCA6, ABCA8, ABCA9, ABLIM1, ABLIM3, ACCS, ACKR1, ADAM33, ADAMTS1, ADAMTS3, ADCY4, ADGRD1, ADGRF5, ADGRL4, ADH1B, ADH1C, ADIPOQ, ADIRF, ADM, ADM5, ADRB2, AKR1C3, AMOTL2, AMPD1, AMY1A,
ANGPTL1, ANK2, ANKRD20A11P, ANKRD20A9P, ANKRD29, ANKRD33B, ANKRD36, ANKS1A, ANXA3, AOC3, APLNR, APOD, APOLD1, APPL2, AQP1, ASPA, ASTN1, BCHE, BCO2, BDKRB2, BMP2, BMX, BTBD3, BTNL9, C16orf89,
C17orf58, C6, C7, CAB39L, CADM3-AS1, CAPN6, CASQ2, CAV1, CAVIN2, CCDC178, CCL14, CCL21, CCM2L, CD34, CD36, CD93, CDH5, CDO1, CDON, CFD, CHRDL1, CLDN5, CLEC14A, CLEC1A, CLEC3B,
CLEC4GP1, CLIC2, CLK1, CLMN, CMA1, CNKSR3, COL21A1, COL6A6, COLGALT2, CPLX1, CREB5, CRIM1, CSRNP1, CTSG, CXCL1, CYP27C1, CYTL1, CYYR1, DCLK1, DCX, DEFB124, DENND2A, DLK1, DPY19L2, DPYSL2,
DUSP6, EBF1, ECRG4, ECSCR, EDNRB, EFEMP1, EFNA1, EGFLAM, EGR3, EHBP1, ELOVL7, EMCN, EMP1, ENPEP, ENPP2, ENTREP1, EPHA2, EPS8, ERV3-2, ESAM, ETS2, F8, FABP4, FAM107A, FAM110D,
FAM13C, FAM162B, FAM184A, FAM241A, FAT4, FBXO31, FGF13, FGFBP2, FHL1, FIGN, FMO2, FOS, FOSB, FOXC1, FREM1, FUT1, GABRE, GALNT16, GDF10, GDPD3, GFOD1, GHR, GIMAP1, GIMAP6, GIMAP7,
GIMAP8, GIPC2, GJA4, GNG11, GPC3, GPIHBP1, GPR146, GPX3, GRAMD1C, GRIA3, HACE1, HBB, HERC2P9, HLF, HMGN3, HOXD4, HOXD8, HSPA2, HSPB8, HYAL1, HYMAI, ID1, IFRD1, IGSF10, IL17RD,
IL33, IL6, INHBB, INPP1, ITGA7, ITIH5, ITM2A, JAM2, JUN, KANK3, KBTBD11, KCNB1, KCNJ8, KCNT2, KDR, KL, KLF4, KLHL13, KRT14, LHFPL6, LIFR, LINC00924, LINC00968, LMO2, LMO7DN,
LNX1, LOC100130232, LOC100286909, LOC100288985, LOC100289026, LOC100505851, LOC100506718, LOC100506948, LOC100510692, LOC101927870, LOC286191, LOC401317, LOC643733, LONRF2, LONRF3, LPL, LRRC70, LRRN4CL, LYVE1, MALL, MAMDC2, MANSC1, MATN2, MCOLN3, MCTP1,
MEG8, MEOX1, MEOX2, MGLL, MMP27, MMRN1, MMRN2, MRC1, MT-ND6, MT1M, MYCT1, MYO5C, MYRIP, NAP1L5, NBEA, NEURL1B, NFIL3, NOSTRIN, NOVA1, NR2F2-AS1, NR3C2, NR4A1, NR4A2, NR4A3, NRN1,
OLFML2A, OSR1, OSR2, OVOS2P, P2RY14, PALM2AKAP2, PALMD, PAMR1, PARM1, PCOLCE2, PDE2A, PDK4, PDLIM1, PEAR1, PECAM1, PENK, PGM5-AS1, PHYHIP, PI15, PI16, PIK3C2B, PIR, PJVK, PKHD1L1, PKP4,
PLAGL1, PLCB4, PLP1, PLPP3, PLPPR4, PODXL, PON3, PPARG, PPL, PRIMA1, PROS1, PRRG3, PRRT2, PTGDS, PTGFR, PTGS2, PTH2R, PTPRB, PTX3, RAMP3, RASA4, RASD1, RASSF9, RBP7, RCAN2,
REEP1, RELN, RERGL, REV3L, RFX2, RGL1, RHOJ, RHOU, ROBO4, RPL23AP32, RUNDC3B, S100A10, S1PR1, SASH1, SCARA5, SCN3A, SCN4B, SELE, SELP, SEMA3G, SEMA6A, SFRP1, SH3BGRL2, SHANK3, SHE,
SLC16A14, SLC35G2, SLC38A11, SLC7A3, SLIT2, SMAD1, SOX17, SOX7, SOX8, SPNS2, SPRY1, SPRY2, SRPX, ST6GALNAC1, STARD9, STEAP4, STIMATE, STOX2, SYBU, SYNE3, SYNM, TAC1, TDRD10, TDRD6, TFF3,
TFPI, TGFBR3, THBD, THSD1P1, THSD7A, TM4SF1, TM4SF18, TMEM100, TMEM132C, TMEM88, TNMD, TNXB, TPPP3, TSPAN7, TTC32, VEGFC, VEGFD, VIM, VPS37B, VWCE, VWF, WIF1, WNT11, ZBTB16, ZFP36,
ZNF331

Set: breast cancer DOID-1612 human GSE26910 sample 602
Study: GSE26910
